Gene set: Regulators T-Helper Lineage Specification GSE71645 1
Species: Homo sapiens
Database: Enrichr library RNAseq Automatic GEO Signatures Human
Study: GSE71645
Set type: genes differentially expressed between conditions of a GEO RNA-seq study

Up-regulated or higher (250):
AARS1 ADM2 AKAP12 ALDH1L2 AMOTL1 ANLN ANP32E ARHGAP11A ARHGAP11B ASF1B ASNS ASPHD2 ASPM AUNIP AURKA AURKB B4GALT2 BCAT1 BCL2L1 BIRC5 BMAL2 BRCA1 BUB1 BUB1B C19orf48P
C1orf216 CABLES1 CBS CCDC150 CCNA2 CD109 CDC20 CDC42BPA CDC45 CDC6 CDCA3 CDCA5 CDCA7 CDCA8 CDK1 CDK4 CDKN3 CDT1 CENPE CENPF CENPI CENPK CENPM CENPN CENPO
CENPU CENPW CEP152 CEP55 CHAC1 CHAC2 CIP2A CIT CKAP2L CLIC4 CTTN DDIAS DEPDC1B DHCR24 DHFRP1 DIAPH3 DLGAP5 DNAJC12 DSCC1 DTL E2F1 E2F2 E2F7 E2F8 EME1
ESCO2 ESPL1 EXO1 F5 FABP5 FAM111B FANCA FANCD2 FANCI FBXO43 FDPS FEN1 FERMT2 FGF2 FMOD FOXM1 GAPDH GART GEN1 GINS1 GINS2 GINS3 GNAO1 GOT1 GPT2
GSDME GSTA4 GTSE1 HASPIN HELLS HIVEP3 HJURP HMMR HROB IGFBP4 IGSF3 IL2RA INCENP IQGAP3 IRF4 IRF5 IRF8 ITPRIPL1 KCNK5 KIF11 KIF14 KIF15 KIF18A KIF18B KIF20A
KIF23 KIF2C KIF4A KIFC1 KNL1 KNTC1 LAG3 LINC02693 LMNB2 MAD2L1 MAN1A1 MAT2A MCM10 MCM2 MCM3 MCM4 MELK MKI67 MND1 MYBL2 NAB2 NASP NCAPG NCAPH NDC80
NEIL3 NEK2 NSD2 NTRK1 NUF2 NUSAP1 PAICS PARPBP PCK2 PCLAF PCNA PGAM1 PHEX PHGDH PIF1 PKMYT1 PLAGL2 PLK1 PLK4 POLQ PRC1 PRDX3 PROB1 PRR11 PRSS23
PSAT1 PSPH PTTG1 QNG1 RAB13 RAD51 RAD51AP1 RAD54L RBBP8 RDH10 RECQL4 RFC3 RP11-424C20.2 RRM2 RUMY1 RUMY2 RYR1 SAPCD2 SDC4 SEMA7A SGO1 SGO2 SHCBP1 SKA1 SKA3
SLC1A4 SLC1A5 SLC43A3 SLC6A9 SLC7A11 SLC9A7 SMCO4 SPC24 SPC25 SPDL1 SRD5A3 STC2 STMN1 STRIP2 TARS1 THEM5 TICRR TK1 TMEM97 TNFRSF18 TNFRSF4 TNFRSF9 TNFSF14 TOP2A TP53
TPX2 TRAIP TRIB3 TRIP13 TROAP TSLIG3B TTF2 TTK TUBA1B TUBA1C TUBB TUBG1 TXLNA TYMS UBE2C UHRF1 VDR VMP1 WARS1 WDHD1 WDR76 XPOT XRCC2 ZBED2 ZNF594

Down-regulated or lower (250):
ABC13-47488600E17.1, ABTB1, AC006042.8, AC006195.2, ADAMTS10, ADPRM, AKR1C3, ALOX5, APBA2, APBB1, AREG, ARHGAP4, ARHGAP45, ARRDC2, ATG14, ATG16L1, ATOSA, ATXN1L, AXIN2, BACH1, BCL11B, BCL2L11, BNIP3L, BTG1, C9orf72,
CACNA1I, CAPS, CASTOR3P, CCNL1, CCR9, CCSER2, CD247, CDC14A, CDC42SE1, CEBPD, CEP68, CHD6, CHRM4, CIDECP1, CLK1, CREBBP, CREBRF, CSF3R, CSGALNACT1, CSRNP1, CTSW, CUBN, CXCR4, CYTH1, DAZAP2,
DCAF5, DCHS1, DDX5, DUSP8, DYRK2, ENC1, EPC1, ERP27, EYA2, FAM238A, FAM8A1, FBXO33, FBXW4P1, FLNB, FOXO3, FRAT1, GABARAPL1, GARRE1, GCNT4, GPCPD1, GPRASP1, GTF2IP1, HAPSTR1, HAUS3, HBP1,
HEBP2, HECA, HERPUD2, HIP1R, IKZF5, IL6ST, IL7R, INPP5D, IRF2BP2, IRS2, ISCA1, ITGA5, ITM2B, ITPKB, ITPRIP, JMY, KCNA3, KDM2A, KDM3A, KDM7A, KLF2, KLF3, KLF5, KLHL24, KLHL3,
KMT2E, KRT72, KRT73, LEPROTL1, LIMK2, LMBR1L, LPAR2, LRCH4, MARCHF8, MASP2, MBOAT4, MBTD1, MCL1, MDK, MDM4, MED13L, MEF2D, MOAP1, MORC3, MORN3, MTND4P15, MTURN, MVB12B, MXD4, MXI1,
MYLIP, N4BP1, NECAP2, NELL2, NFKBIZ, NHSL3, NLRP1, NR1D2, NRBP2, OSER1, PAPSS2, PARP8, PBXIP1, PDE4B, PDE4D, PELI2, PER1, PGBD3, PGGHG, PHC3, PHF1, PIK3IP1, PIK3R1, PIK3R5, PLAAT4,
PLAC8, PLAG1, PLEKHA1, PLEKHM1P1, PLXDC1, PLXNA4, PNPLA2, PNRC1, POFUT2, RAB30, RAP1GAP2, RASA3, RASGRP2, RASSF6, RBM38, RFFL, RGS1, RGS2, RHOH, RICTOR, RNF103, RNF125, RNF138, RNF139, RNF166,
RNF38, RORA, RP1-179N16.3, RP11-335G20.7, RP5-1187M17.10, RREB1, SAMTOR, SARAF, SATB1, SBK1, SCARB2, SDK2, SEMA4C, SENP7, SERINC5, SETD1B, SGSM2, SGTB, SIAH3, SIGIRR, SIK3, SLC8B1, SMAD7, SMPD1, SNED1,
SNN, SNRK, SORL1, SOX4, SPEG, SPOCK2, SPSB3, SSPOP, ST6GALNAC1, STAB1, STK17A, SULF2, TANC2, TBC1D10A, TCF7L2, TCP11L2, TENM1, TENT5A, TENT5C, THRA, TLDC2, TLE4, TLE5, TMEM119, TMEM86A,
TNFAIP3, TOB1, TRIB2, TSC22D3, TWF1, TXNIP, VAMP2, VPS9D1, WHAMM, WHAMMP2, WNT10B, WNT7A, WWP1, YAP1P1, YPEL2, YPEL3, YPEL5, ZBP1, ZBTB10, ZBTB18, ZDBF2, ZNF394, ZNF652, ZNF805, ZXDB
